lovastatin-2494
Homo sapiens, Harmonizome dataset CMAP Signatures of Differentially Expressed Genes for Small Molecules

Set type: small molecule perturbation
Association: gene-small molecule associations by differential expression of gene following small molecule perturbation
Measurement: gene expression by microarray

Increased expression (98):
IGLJ3, PDLIM7, KIF3A, L3MBTL1, SLC23A2, DNPEP, EFR3B, SLC12A4, GOLGA2P5, HSPA12A, GNMT, MBNL3, PPIL2, HFE, MYBPH, MAPK8IP3, SLC12A8, PBX2, IDS, DNAAF11, PLCH1, RORC, CXCL3, ALDH3B2, BARX1,
IGFBP5, PTPN1, CFAP45, IFNA14, PTCH2, GNLY, GNL3L, TEF, TIMP2, PKD1, CCL24, PLPPR1, TRPM8, CLEC4E, GUCY1A2, TTLL1, CCSER2, PHLDB1, HIPK3, COL1A1, GPR162, CREM, POU2F2, FBXW10B, ALDH4A1,
NAG18, BICDL1, IRF4, LIME1, SLC17A7, CLIC5, GPR22, PCSK6, ARMCX4, SIT1, PRB1, CCL27, ARHGAP44, KSR1, TNC, NF1, AGT, MACF1, IGHG1, RPS4Y1, CLTB, SLC7A8, KCNAB1, LAMA2, RASGRP2,
ARMC7, PTPRM, ANGPTL2, KHDRBS3, AAGAB, MBNL2, ING2, SEMA7A, CDH6, LRRC1, NEFM, SH3PXD2A, ABLIM1, IFT70A, RUFY3, TAS2R1, OXCT2, NMT2, SPATA1, NRG1, PAIP2B, FGFR2, FAM30A

Decreased expression (100):
ABCB4, ACADSB, ACVR2B, ADGRE1, ADTRP, AHR, AIPL1, ALS2CL, AMDHD2, APH1B, ARL15, ARMC6, ART1, ATAD5, C14orf93, CAMKMT, CASZ1, CCDC186, CD3D, CDR2L, CHML, CHST10, CRELD1, CXXC4, CYP17A1,
CYP2W1, DNMT3B, DOK3, EFNA3, EMSY, FCGR1A, FLT4, FOSB, FSTL3, G0S2, GAREM1, GIT1, GJA1, GJA9, GMPPA, GNB1L, GRIP2, GTF2IRD1, HLA-DMA, HOXA5, IGF2BP2, IGLL3P, KCNMB1, KCNMB3, KDM8,
KIAA0753, KPTN, LATS1, LRP2, LTBP3, LY6G6C, LZTR1, MAGEB2, MAP3K14, MC1R, MCPH1, METTL2B, MYBL1, NOD2, NOL10, NPFFR1, P2RY6, PAK1, PECR, PEX26, PLCD1, PRICKLE3, PYGB, QSER1, RHBDD3,
RPL23AP32, SERGEF, SGCG, SLC66A1, SLC7A2, SLC7A7, SP1, SPAG1, SRR, ST8SIA5, TASP1, TGFBRAP1, TIAM2, TIMM22, TMA16, TMC7, TNFSF4, TRAPPC14, USB1, WASF3, ZCWPW1, ZNF225, ZNF232, ZNF254, ZNF768
